Organism: Homo sapiens
Source: Enrichr library LINCS L1000 Chem Pert Consensus Sigs
Set type: genes differentially expressed after treatment with a drug or compound
Resource: https://maayanlab.cloud/sigcom-lincs/#/Download

Up-regulated or higher (246):
HSD17B7, SGK1, HSD17B14, ACLY, CD9, PANK3, FDPS, HEXB, NPC1, ATP6AP1, ABHD4, ASAH1, RDH11, TKT, GPX2, PLAAT3, SQSTM1, PRSS8, ME1, RAB29, ALDOC, SDCBP, PIR, SPINT2, AMDHD2,
TPP1, SLC2A6, CD46, CTSK, MYO1D, SH3BGRL, CXCL1, LDLR, HTATIP2, TLR4, GULP1, MLPH, CTSD, TMEM135, GUCY1A1, FUCA1, AGR2, NUPR1, LPIN1, SLCO4C1, SOD2, STX3, CEACAM5, NAV2, NEU1,
MSMO1, GNS, RBPMS, TMEM97, RAB20, CCNG2, PPL, WBP2, SMPDL3A, SERINC5, GPR143, MGAT4B, RNF187, PEPD, WASHC4, AKR1C3, TM7SF2, HEXA, MICA, LYST, TGM2, DRAM1, CTSA, GNAI1, RETREG2,
PNPLA3, CETN2, ERG28, IGF2BP3, GRN, SCPEP1, ALCAM, LIPG, QPCT, SPG21, SORD, EBP, CLCN7, PGD, ATP6V1B2, INSIG2, ATP6V1G1, CLN3, LAMP2, APOD, EPHX1, UPP1, IGF2R, CLGN, DMXL2,
SULT1C2, SREBF2, OSTM1, ISG15, ANXA4, DHCR24, RAP1GAP, MITF, LSS, CYP1B1, ALDH2, AHNAK2, GEM, SERF2, KCNS3, PHYH, SCD, ARL8B, CTNS, ELOVL6, CDIPT, SLC7A7, AFF1, GALNT7, RBM47,
ATP6V0E1, CYFIP2, TRIB3, ATP6V1E1, AACS, FOXN3, AKR1C2, RAP2A, GPX4, FDFT1, CTSL, CEACAM6, SLC25A13, PRUNE2, SLC6A8, SRD5A1, KLHL24, CUTA, TSC22D1, FADS2, ENO2, MVP, IDI1, GPNMB, TSC22D3,
FGF13, ACACA, GPR137B, HMGCS1, CEBPB, PLA1A, GALNT12, ACSL3, PSAP, HMGCR, POR, DBI, KDM3A, S100A14, ABCC3, FTH1, FADS1, ANKRD10, ACAT2, PMEL, UAP1L1, SREBF1, DDIT4, IRS2, GLRX,
SC5D, CYP51A1, NSDHL, CSTB, QPRT, GDF15, ELOVL5, ACSL1, GSDME, MGLL, AKR1C1, AKR1B10, ORAI3, FN1, MAFB, CHP1, HS1BP3, LAMP1, BLVRB, CAPG, WIPI1, GALE, INSIG1, MVD, HCFC1R1,
ATP6V1C1, ACO1, FZD5, G6PD, TNFAIP2, SLC25A1, DHCR7, VAT1, RRAGC, HNMT, DUSP3, FAM50A, LY96, ATP6V1D, KCNN2, TTC39A, GNPDA1, PHLDA2, LIPA, CST1, SLC7A8, IDH1, SLC19A2, CCN3, DDIT3,
TFPI, FASN, NPC2, ASS1, GM2A, TSPAN8, SLC7A11, EEIG1, JUND, RRAGD, STX7, RAB32, KYNU, TRIB2, BHLHE40, CDKN1A, CTSH, SQLE, SLC16A6, SLC38A6, SLC67A1

Down-regulated or lower (247):
ABCA8, ABCB1, ABCG2, ADAM19, ADAM28, ADCY7, ADIRF, ADRB2, ALOX5AP, ANO1, ANPEP, ANXA1, APOBEC3G, AQP1, ARHGDIB, ASRGL1, ATAD2, ATP1A2, AXL, BIRC5, BMI1, BOP1, BTG3, C1QBP, CA2,
CADM1, CASP2, CCDC59, CCDC86, CCL5, CCN2, CCNA2, CCT2, CCT6A, CD200, CD69, CD74, CDC20, CDC25A, CDC27, CDC45, CDC6, CDC7, CDH2, CENPT, CFAP20, CHSY1, CKLF, COBL, COL3A1,
COL6A2, CSE1L, CSTA, CTPS1, CX3CR1, CYTL1, DDX21, DHRS2, DIRAS3, DLC1, DMD, DNAJC9, DONSON, DSCC1, EBNA1BP2, EIF2B3, EIF5A, ELK3, EREG, ESR1, EYA2, FAM216A, FANCG, FEN1, FGF1,
FGFR3, FMO2, FOSB, GABRP, GAD1, GAS1, GEMIN2, GINS1, GINS2, GJA1, GLIPR1, GNLY, GOLT1B, GPM6A, GPX7, GRIA2, GZMB, HBB, HBD, HEY1, HMGB2, HNRNPM, HSPA8, ID1, ID3,
ID4, ILF2, JCHAIN, KIF20A, KLHDC8A, KRR1, KRT13, KRT14, KRT17, KRT5, LAPTM5, LMNB1, LOXL2, LPL, LSM1, LSM6, LSM7, LTF, LYZ, MAD2L1, MAK16, MCM10, MCM5, MCM7, MDFIC,
MIS18A, MMP9, MNAT1, MRC2, MRPL13, MRPL39, MRPL42, MRTO4, MT1E, MT1F, MT1G, MT1H, MT1HL1, MT1M, MT1X, MYBL1, MYBL2, MYCBP, NDRG2, NELL2, NETO2, NME1, NOC3L, NOLC1, NOP56,
NPM3, NUP107, NUP37, NUP85, ODC1, OGFOD1, OGFOD3, OLR1, P3H2, PBK, PCLAF, PCNA, PLAC8, PLAUR, PNO1, POLD1, POLE2, POLE3, POLR1E, POP1, POSTN, PPIH, PRF1, PRIM1, PRMT1,
PXMP2, RAD51, RAN, RANBP1, RBBP8, RBP1, RCAN1, RCN2, RFC3, RGCC, RGS10, RNF138, RPP40, RRM2, RTN1, RUVBL1, RUVBL2, S100A8, S100B, SCD5, SCGB2A1, SCRG1, SELENOW, SF3A2, SFPQ,
SLC26A2, SMURF2, SNRPA, SNRPA1, SNRPB, SNRPD1, SNRPG, SOSTDC1, SPARCL1, SPDL1, SRGN, SRM, SRSF3, SRSF7, STK17A, SUV39H1, TAGLN, TCF4, TEAD4, TENT5C, TFPI2, THAP12, THBS1, TIPIN, TK1,
TMPO, TPM2, TPRKB, TRIM28, TRIP13, TRMT13, TSPAN13, TUSC3, TYMS, U2AF1, UAP1, UBE2S, UCK2, UPK1B, VRK1, WDR74, WIF1, XYLT1, ZBTB20, ZEB1, ZNF329, ZWINT

Gene list: STA-5326
